Set: CRCGN015_MCF10A.TP53.M_24H:N14
Species: Homo sapiens
Database: Harmonizome dataset Carcinogenome Chemical Perturbation Carcinogenicity Signatures
Description: cobalt sulfate heptahydrate 33.43 um perturbation at 24 h in MCF10A.TP53.M (Carcinogenome)
Set type: small molecule perturbation
Association: gene-small molecule perturbation associations by differential expression of gene following small molecule perturbation
Measurement: gene expression by L1000 assay

Increased expression (10):
- GATA3 (GATA binding protein 3)
- ACAA1 (acetyl-CoA acyltransferase 1)
- AGR2 (anterior gradient 2, protein disulphide isomerase family member)
- APBB2 (amyloid beta precursor protein binding family B member 2)
- VAPB (VAMP associated protein B and C)
- ECH1 (enoyl-CoA hydratase 1)
- PSMG1 (proteasome assembly chaperone 1)
- GNA11 (G protein subunit alpha 11)
- TIMM22 (translocase of inner mitochondrial membrane 22)
- PSMD10 (proteasome 26S subunit, non-ATPase 10)

Decreased expression (18):
TM9SF3, DYNLT3, DIPK1A, VAT1, CDKN1B, NLRP4, NUSAP1, SUPV3L1, NR1I3, FAM110A, FETUB, LTC4S, RASAL1, MNS1, MTFR1, TLR3, TENT4A, SGK1
